Valproic Acid-850 mg/kg in Water-Rat-Liver-0.25d
Rattus norvegicus, Enrichr library DrugMatrix

Set type: genes differentially expressed in rat or human cells and tissues after a compound
Resource: https://ntp.niehs.nih.gov/drugmatrix/

Up-regulated or higher (305):
Aadac, Abcd3, Acaa1b, Acaa2, Acadl, Acadm, Acadvl, Acox1, Acox2, Acsl1, Acsl4, Acy1, Acyp1, Adamtsl4, Adh1c, Adora3, Adtrp, Ahcy, Aig1, Akap4, Akr1c14, Aldh3a2, Apoa2, Apoc1, Apoe,
Apoo, Araf, Tat, Atp5mc1, Atp5mc3, Atp5pb, Atp5po, Atp6v0b, Atp6v1f, Atp6v1h, Baat, Babam2, Banf1, Bcap31, Bckdhb, Bkgd, Bola1, Bri3, Bsg, Btf3, C18h18orf32, C1qbp, C4bpb, C5l1, Calm2,
Ccl22, Cdo1, Cept1, Chst10, Churc1, Cib1, Cisd1, Cisd3, Clk4, Clpp, Cmbl, Cmc1, Cops9, Cox14, Cox18, Cox5a, Cpn1, Cpt1a, Crat, Crot, Cstb, Cyb5a, Cyp2c22, Cyp2e1, Cyp7a1,
Decr1, Dennd5a, Dhdds, Dmac1, Dnaja2, Dnajc15, Dohh, Dph3, Dram2, Ehhadh, Eif2s1, Eif3g, Eif4a1, Ephx2, Erlin1, Esd, Fahd2a, Fam98a, Fcgrt, Fmc1, Fth1, G0s2, Gabarap, Gadd45a, Gchfr,
Glod5, Glyatl2, Gnpnat1, Grpel1, Gsr, Guk1, Gys2, Hacl1, Hadh, Hadhb, Hikeshi, Hmga2, Hmgn3, Hnrnpk, Hprt1, Hrg, Hsd17b2, HSD3B, Hspa8, Hspe1, Icam1, Immt, Inhbe, Inmt, Inpp5b,
Isca2, Itpa, Jagn1, Kcna2, Kgd4, Pnp, Kti12, Lage3, Laptm4b, Ldha, Ldhal1, Ldhd, Lrp1, Mal2, Map2k5, Mat1a, Mat2b, Mbd3, Mcee, Mcrip2, Mdh2, Mfsd2a, Mgmt, Mmp2, Mpst,
Mrpl15, Mrpl16, Mrpl17, Mrpl18, Mrpl28, Mrpl42, Mrpl53, Mrps33, Mrps5, Mrps7, Msrb1, Ndufa5, Ndufb11, Ndufb5, Ndufb8, Nedd8, Nipsnap1, Nlgn2, Nme3, Npc2, Nqo1, Nudt7, Orm1, Pabir1, Pah,
Paox, Pdcd6ip, Pecr, Pfdn1, Pfdn5, Pfkfb1, Pgam1, Pgk1, Phb2, Plin3, Plpbp, Plpp2, Pnpla2, Pold4, Polr2g, Polr2i, Pon1, Pop5, Popdc2, Ppa1, Ppcs, Ppif, Prcc, Prdx2, Prdx4,
Prodh1, Psma1, Psma2, Psma4, Psma5, Psma6, Psmb3, Psmb7, Psmc2, Psmd6, Psme1, Ptpa, Pxmp4, Rab11a, Rab29, Rab5if, Rack1, Rangrf, Rbis, Rbp1, Reep6, Retsat, Rexo2, RGD1561181, RGD1564906,
Rheb, Rpl10, Rpl10a, Rpl12, Rpl23, Rpl32, Rps10, Rps11, Rps15, Rps19, Rps20, Rps3a, Rps6, Rrp7a, Sar1b, Sc5d, Scn4a, Sds, Sec11a, Sec11c, Selenow, Sephs2, Serpina10, Serpina3c, Sert1,
Shmt2, Slc22a7, Slc25a33, Slc31a2, Smad5, Smim14, Smim8, Snrnp27, Spcs3, Sqor, Srm, Stat2, Sub1, Suclg1, Sult1a1, Sult1e1, Sult2a1, Tacr1, Taldo1, Tbca, Tcp1, Timm10, Timm13, Timm21, Timm23,
Timm8a1, Tm4sf4, Tmed7, Tmem126a, Tmem147, Tmem14c, Tmem223, Tmem256, Tmt1a, Tprg1l, Tsku, Tslig2, Ttc1, Txn1, Ube2v2, Ubl3, Ufsp2, Ugt2b15, Uqcc2, Urod, Uxt, Vdac2, Vdac3, Vnn1, Vps29,
Vps51, Wdr12, Yrdc, Zfand6, Zfp354a

Down-regulated or lower (295):
Abca8a, Abcb11, Abcc2, Abcc6, Acly, Acta2, Adhfe1, Adi1, Adipor2, Agt, Aif1, Ak2, Akr1d1, Akr7a3, Alad, Alb, Aldh6a1, Amacr, Amfr, Anapc11, Ang, Aox1, Apcs, Apoa5, Arap1,
Arhgef19, Arl1, As3mt, Asgr1, Asgr2, Atp5f1a, Atp5f1c, Avpr1a, Azgp1, C13h1orf115, C1qb, C1s, C2, C3, C4bpa, C9, Ca3, Carhsp1, Cavin3, Ccdc47, Ccl6, Cd302, Cd74, Cdc5l, Cdh1,
Cebpa, Ces1e, Cfi, Cideb, Clu, Col18a1, Comt, Cpb2, Cpq, Creg1, Csad, Csrp1, Ctdsp1, Cth, Ctsc, Cxxc5, Cyp2a2, Cyp2c11, Cyp2c6, Cyp2f4, Cyp3a18, Cyp3a23-3a1, Cyp4f6, Cyp51, Dazap1,
Depp1, Dgat2, Dhrs3, Dhtkd1, Dmgdh, Dnajc3, Dpagt1, Dstn, Dus1l, Ebp, Eef1b2, Eef1g, Ei24, Eif2s2, Eif5, Enpp3, Ephx1, Etfb, F10, F5, Fabp1, Fabp7, Fads1, Fads2, Fah,
Fam111a, Fasn, Fbp1, Fbxw5, Fetub, Fgb, Ftcd, Furin, G6pc1, Gamt, Gbe1, Gc, Gcgr, Gch1, Gck, Gckr, Gclm, Gjb1, Glul, Grhpr, Gsta2, Gstm1, Gsta3, Gucy1b2, H2az2, Hal,
Hao2, Helz2, Hhex, Hibadh, Hmg20b, Hmgcs1, Hnrnpm, Hoga1, Hpn, Hsd17b10, Hsd17b6, Hspa5, Id3, Idi1, Ier2, Ikzf5, Insig2, Itih3, Itih4, Jade1, Kat2b, Kdelr2, Khk, Klkb1, Kynu,
Lamp2, Lcat, Lhpp, Lipc, LOC120101643, LOC685548, Lypla1, Lyve1, Macrod1, Manf, Mbl1, Mgat4b, Mgst1, Mpc1, Mrpl27, Msmo1, Mvd, Mxd4, Myh9, Naxd, Ndfip1, Ndufa3, Ndufs2, Net1, Nit1,
Nit2, Nlrp6, Nptxr, Nrep, Nsdhl, Nt5e, Nudt4, Nupr1, Oaf, Optn, Os9, Osgin1, Otc, Papss2, Paxx, Pck1, Pdia3, Pdia4, Pdk1, Pgrmc1, Pigr, Pklr, Plbd2, Plekhf1, Plg,
Plpp3, Pmvk, Pnrc1, Pc, Ppdpf, Ppp1r3c, Ppp2r1b, Ppp4r3a, Prdx1, Proc, Prph, Psmb4, Psme4, Ptgr1, Pts, Pxmp2, Pyroxd2, Rad23b, Rarres2, Rcl1, Reln, RGD1309362, RGD1565157, RGD1565889, Rida,
Rnase4, Rnf10, Rpl35a, Rpl6, Rps8, Rpsa, RT1-Da, Scp2, Sdc2, Sdf2l1, Sec22b, Selenof, Selenop, Serpina3m, Serpina3n, Serpind1, Serping1, Sigmar1, Slc10a1, Slc19a2, Slc25a10, Slc25a30, Slc2a2, Slc37a4, Slc38a3,
Slc66a2, Slco2b1, Smpd1, Smpdl3a, Son, Sparc, Spp2, Srd5a1, Srsf5, Ssr3, Stac3, Stard10, SULT1C1, Swi5, Tardbp, Tcea3, Tgoln2, Tm9sf2, Tmbim6, Tmem150a, Tmem176a, Tmem205, Tnfsf12, Tollip, Tpsb2,
Tpt1, Tram1, Tsc22d1, Tst, Ttc13, Ttn, Ugdh, Ugp2, Unc5a, Upb1, Uqcrc2, Urah, Vkorc1, Vtn, Wbp1l, Ybx1, Ypel3, Ywhag, Zfp36l1
